Organism: Mus musculus
Source: Enrichr library Aging Perturbations from GEO
Set type: genes differentially expressed between older and younger samples
Resource: http://www.ncbi.nlm.nih.gov/geo/

Up-regulated or higher (301):
1110020A21Rik 1110035H17Rik 1500004F05Rik 1700010N08Rik 1700018L02Rik 1700025K04Rik 1700049E17Rik2 1700054K19Rik 1700064N11Rik 1700091H14Rik 1700097M23Rik 2310057B04Rik 2310068G24Rik 2410124H12Rik 2610317O13Rik 2810405F15Rik 2900012M01Rik 2900046D03Rik 2900093K20Rik 3200001G23Rik 4633401B06Rik 4921521C08Rik 4930412F09Rik 4930432F04Rik 4930481B07Rik
4930524O07Rik 4933405D12Rik 4933406C10Rik 4933406J10Rik 4933431K14Rik 4933438K21Rik 5730414N17Rik 6430598H11Rik 6430711C07Rik 6720475J19Rik 9330159F19Rik 9530085L11Rik A230059L01Rik A330001L22Rik A630039O03Rik Abhd14b Acot13 Acsf2 Actc1 Adgrg6 Ager Agtr1a Apold1 Arr3 Astx5
Atp5f1e Atp5mc1 Atp5mj Atp5pf AU014678 AU024581 AU042410 AV099323 AW050198 AW987390 BC038331 BC048507 C030026M15Rik C730034F03Rik C76533 C77583 C77609 C80120 C85351 Ca3 Cadm3 Camk2n1 Casp7 Ccdc136 Ccnd1
Cd14 Cela3b Cetn2 Cfap126 Cfap251 Chia1 Cks2 Colq Commd1 Cox7a1 Cplx2 Csmd2 Csrp3 Ctso Cym Cyp26a1 Cyp4f41-ps D12Ertd247e D15Ertd50e D1Ertd273e D2Ertd239e D330040H18Rik D3Ertd162e D430019H16Rik D4Ertd103e
D4Ertd298e D4Ertd510e D4Ertd617e D7Bwg0826e D8Ertd620e Dad1 Ddt Ddx3y Drgx Dusp1 Dusp26 Edn2 Egr1 Eif2s3y Elob Elovl1 Nbl1 Fabp5 Fabp7 Fam216b Fam241a Fam90a1b Fancd2os Fgfbp3 Fkbp2
Fos Fth1 G530011O06Rik Gabra5 Gadd45b Gata3 Gje1 Gm10409 Gm10482 Gm15085 Gm17586 GM19970 GM20213 Gm20747 Gm20777 GM2397 Gm2897 Gm3373 GM3601 Gm3892 Gm4632 Gm5589 Gm6619 Gm8267 Gnat2
Gng11 Gngt2 Gpat3 Gpc2 Gpr162 Gpsm3 Gpx7 Grem2 H19 H2ac19 H2bc13 H2bc27 H2bc4 H3c15 H4c1 H4c8 Hoxc8 Hsd17b2 Hspa2 Hspe1 Idi2 Ifnz Igsf21 Il13ra2 Impg1
Inhbb Irf6 Irs1 Kazald1 Kcne2 Kdm5d Klf10 Klf11 Klhl42 Lin28a Lmo2 LOC100040645 LOC100503297 LOC100504796 LOC624295 Lrrtm1 Ly75 Mboat4 Mea1 Mfap4 Midn Mob3c Morn5 Mrpl14 Mrpl34
Mrps21 Mtag2 Mthfsl Myocd Naa38 Nat1 Ndufa1 Ndufa13 Ndufa7 Ndufa8 Ndufaf8 Ndufb4c Ndufs6 Nenf Neurog2 Nherf1 Npl Nudt11 Nupr1 Obox1 Ocln Opn1mw Opn1sw Orly P3h3
Pabpc2 Pabpn1l Parp3 Pax7 Pcp4l1 Pde6c Pde6h Pgbd1 Piezo2 Pink1 Pipox Platr30 Plvap Ppp1r3g Praf2 Prkaca Psenen Ptprn2 Pttg1 Rab31 Rab37 Rccd1 Rdh1 Rdh9 Reg3g
Rnd2 Romo1 Rpl27 Rpl36 Rps9 Rrm2 Rtl8c Rtn4rl1 S100a8 Scd1 Scube3 Selenbp1 Selenok Shisa2 Slc22a21 Slc27a2 Slc41a2 Snhg3 Socs3 Sox11 Spata6 Speer4a1 Speer4a2 Spsb4 Stmn3
Taco1os Tmem116 Tmem139 Tmem176a Tmsb10 Tnfsf9 Trib1 Tril Tspan13 Tspy-ps Tstd3 Tubb2b Tuft1 Ubald2 Uqcrb Uty Vegfa Veph1 Vmn1r14 Xlr3b Ypel4 Zc3hav1l Zfp352 Zfp593os Zfy2
Zic2

Down-regulated or lower (299):
Edrf1 Cap1 Pierce1 Gm19605 C630016I17Rik Gad1 Gpr18 4833447I15Rik Obox6 4933415E08Rik Prmt6 Ankrd68 D9Ertd292e A430061O12Rik D15Ertd509e 2610030P05Rik Ankrd42 LOC552904 9530078B04Rik AA408954 C86942 Adra2a Gm2223 Cadps Ptpn9
Nrk 9330184L24Rik Lats2 Anxa5 Tnfsf13os Epyc Gprin2 Inpp5d Gm19816 AA409587 Mamld1 Tyw1 Efemp1 Gm19521 A730034C02 D1Ertd83e Fancb Mtap Inpp4b Gulp1 Dubr Smchd1 Map2 Gabra1 D230019N24Rik
Ptpn20 Herc4 AY512938 1700040G22Rik Swap70 Mdfic2 5430416B10Rik LOC100504841 B930093H17Rik Fndc3c1 Myl9 Prl3a1 4932442E05Rik Acvr2b E030016H06Rik Ift56 4930554G24Rik Hba-a2 Tagln3 Mthfs BC034090 A930041H05Rik LOC552908 Adad1 AI131651
D230038C21 BC026513 Tmem26 Spdya Mthfd1l 9930017N22Rik Dsn1 1700028E10Rik B930025B16Rik C77405 Nuf2 Fgf12 Gm14632 Gjd2os 1700067P10Rik AL023051 6430709C05Rik Ttr BC016579 Prp2 AA408396 2810043O03Rik Ly6c1 Cd207 Slc15a2
Dnai3 Ptgds Ndrg4 A930030B08Rik Pigm Msantd2 GM9461 AU018552 C78704 2210402A03Rik 3830403N18Rik Lsg1 Mela Pnma8a Sox2 Nek11 5830400J07Rik B230303O12Rik Tgm4 Lrrc75b 9330112F22Rik Trim30d 3100003L13Rik Ush2a Slco1a4
Reck C030011G24Rik Gm4117 C78651 Cuedc1 AU022855 D330013E07Rik B230334L07Rik Adam32 5330428N10Rik Adam6b Bcl2l15 Cacnb2 4833417C18Rik Glis1 6820431F20Rik 4931409D07Rik BC030307 Alpk3 Tsix Itgb8 Ftx Ptpn22 Pfkp Slc5a8
BB166591 Slc35d3 1700023H06Rik 9430034N14Rik 6030438J01 Epx LOC548102 Gm14634 Trim68 D15Wsu126e Sla2 9130002K18Rik Hbb-b1 Btbd35f5 Il1rapl1 2610020P09Rik Crisp3 5033430J17RIK 5530601H04Rik Gucy1b1 2900011L18Rik 5830407P18Rik Gm4432 Tmlhe Mucl1
Insl5 A730046G19Rik Defa5 Gpr183 Dzank1 4933424G05Rik Gm4792 Cenpi GM19831 Cep72 4930503L19Rik Odam Cep295 Rad51 Xist Serinc5 Pole LOC434348 9130009I01Rik D5Ertd301e 2900060K15Rik C77673 Tmsb15b2 Olfm3 Ak7
D5Ertd798e Cxcr6 BC065403 A130010C12Rik Ttc21a Olig3 C77805 Mdfic 3830408D07Rik C79256 A130033P14 2010308F09Rik Dach2 Slc26a6 F11 Cav1 AA511254 Nav3 En2 Svopl Fhip1a AA407111 Gm4787 DXErtd242e AA408650
Zfp599 Hfe Ppara AW047481 D1Ertd75e Kctd12b Styk1 B4galnt4 Vipr2 2900042A17Rik Mpp2 Dusp4 D6Ertd160e Fbxo32 Zfta Ly6a Gm11992 Nxpe4 B930053N05Rik 5730416O20RIK Nyx Slc26a7 Stard4 Klhl12 6030422H21Rik
D19Ertd132e Cfh GM3501 Rgr Aldh1l2 5330406M23Rik Iqsec3 Pmp2 Lancl3 Scpep1 Tanc1 AU018740 8430418B16Rik Rnf183 BB114814 Stx19 2610028D06Rik Unc13c Dennd2a 9030425P06Rik Frmd6 Cdh11 4833412K13Rik Il12rb2 B430316J06Rik
C80279 Trip13 6720462K09Rik E330022O07 Bex1 Fhip2b C130051F05Rik Pbld2 Kdm6a Lgals6 9430011C21Rik Zwilch Dct C80258 S100a6 Lrguk 5730526G10Rik Rgs5 Decr1 C77691 Arel1 Trpv1 4933429O19Rik D10Bwg1070e

Set: Mouse rod photoreceptors 5 months vs 12 months GSE22317 aging:309
Study: GSE22317
